Organism: Mus musculus (genes given as human orthologs)
Source: Harmonizome dataset GEO Signatures of Differentially Expressed Genes for Gene Perturbations
Set type: gene perturbation
Association: gene-gene associations by differential expression of gene A following perturbation of gene B
Measurement: gene expression by microarray

Increased expression (189):
MUSTN1, MTMR1, FKBPL, NLRP14, NFS1, EFNB3, CNOT4, NXPH1, REEP3, MYOG, PICK1, SLC5A7, KLHDC2, ZNF628, CRYBA1, TSPAN7, SF3B2, GPR83, GRIK5, UPF1, FOXE1, RPS27L, DSG2, PCNX2, ACTL9,
SLC51A, MARS1, CYP4F2, USP24, CNNM1, DHRSX, ADIPOR2, PTGFRN, IL17D, LYVE1, SLITRK3, TMEM214, PHOSPHO2, COPE, ATP5PF, PHF5A, MYBL2, CRIP3, DAPK1, POLR2I, LRPAP1, PCDH1, CNIH4, SPEN, RPS2,
LY6G5B, TMPO, TWIST2, GUK1, GAB2, PTP4A2, CCDC169-SOHLH2, FSD1, NKD1, RELN, SUN3, PLCB1, NPR1, KCNK13, SETD2, MFAP3, SMYD5, PIGW, ZNF382, NAB1, CCDC51, ANKRD2, MBTD1, CCNT1, NUP133,
TCERG1L, NOP2, SESN3, DNAJC19, TTC3, OSR2, THSD7B, SPI1, PPP1R2, GZF1, ZNF91, ACRV1, TRAPPC1, NSD1, TP63, TUBA1B, TFDP1, TTC1, JAG1, SPAG4, SV2B, DNTTIP1, AKNAD1, PACRG, MYH8,
AK1, MED29, PLCB2, LYZL4, ABCD4, PDPK1, GATAD2B, INPP5K, NOP56, FH, SLC6A7, MARS2, ACLY, AGXT2, TLCD1, NXF3, AIM2, RGS19, ZNF385A, LRRC47, ZBED3, GSC, IL2, ARHGEF18, GEMIN7,
NCOA3, NINJ1, UBE2O, NECTIN4, KBTBD3, PPP1CB, DYNLT3, RNF144A, RAB28, ZBTB33, PPME1, NPM3, SLC7A1, PMS2, SLC35G6, VPS16, PCMTD1, BTBD16, HNRNPLL, C2, HSD17B12, MSC, RHEB, CDK2, CTSF,
RAB11B, TEP1, HMGCS1, CYP26B1, WWOX, SRPK3, FOXA1, PNOC, GASK1A, CHRNG, ADAP1, SMG1, ARL5B, ADHFE1, CSTA, RNF181, ANAPC5, CA9, HSCB, OR9G4, WDR6, SHC3, NUDT18, PC, RFC4,
PRPF18, CTSC, FRMD6, SEMA4A, SLITRK6, SQOR, TMCO5A, SLC12A6, CTPS2, TSPAN8, KLRB1, GRB14, MLYCD, PKHD1L1

Decreased expression (279):
NEUROD4, UPK3A, GNG4, COX10, CHGA, RAD23A, MYT1, IGSF1, MYT1L, RPS24, RSPRY1, DYNLRB1, ADGRA1, SMARCE1, NRSN2, GTPBP2, LRRC24, PTPRB, ENPP2, TMEM117, LIN7B, ST8SIA3, KLHL26, ZBP1, CELSR3,
SLC2A4, KRT86, RAP1GAP2, MRPS24, ELAPOR1, CHRNB2, RAB11FIP2, EXO1, CCAR1, AP3B2, CCNQ, SNX3, SYT17, TMEM45B, SCCPDH, GALNT10, DRD2, CAPN8, CSHL1, LCMT1, GLRA2, CORIN, GOT1L1, TMEM91, ZFAND2A,
CSNK1G3, PROKR1, CADPS, CPA3, ESYT3, USP18, CLEC4D, SYCE2, GNRHR, MAPK8IP3, CHGB, TFG, YIF1A, MRPL2, RUNDC3A, TMEM130, THY1, CHD4, CBR1, PCSK2, KL, SH3GL3, GPR137, TGM4, IL21R,
PCDHB15, WFIKKN2, SLC25A33, HTR1D, TUFM, STMN4, POLR1C, VDR, POLR2K, HDHD3, TPD52L2, GP1BB, SERPINF2, SYNDIG1L, PPP4R1, SSTR1, MADD, FUT2, NIPBL, TRIAP1, RAPGEF6, NOA1, SDF2, GPC5, DBR1,
IQSEC3, RNF186, DBT, GRB2, ARG1, NUFIP1, ELMOD1, GNB1, ZBTB41, NR5A1, ALOX12B, KCNG4, MMP24, POU2F2, TPO, ENKD1, NUDT16L1, RASD1, IMP4, RAB40B, VWC2L, PKD1L3, CCDC137, CYP17A1, NEFH,
TUBA8, ACVR1C, ADAM23, GDAP1, P4HB, BBS7, HERPUD1, BCAT1, GFRA4, CCL17, CARTPT, LAMTOR4, RRAD, GNB3, GABRB1, SVOP, AVIL, POU4F1, LIAS, COL6A1, HCRTR1, ACOX3, ETAA1, DLGAP3, ATP2B2,
FBXL5, TPRG1L, SRSF6, SYNJ2BP, TMEM179, GHSR, KCNK3, SMC5, NEUROG1, GPR158, KLF2, NDUFB8, DRG2, EGR2, HP1BP3, SCG2, LGALS2, SLC41A2, PDXDC1, TP53BP1, UGT8, RTP1, RPL27A, ROCK1, GLG1,
HSF4, YTHDC1, SERP1, GAL, EIF4ENIF1, TXNL4B, TRIM33, ARHGAP20, SCG3, TERF2, ANKRD44, SCN8A, MAP3K6, NALF1, H2AC15, NT5E, TRIM35, FSTL1, DOC2B, L3MBTL2, PSMB6, NAP1L5, GPR27, GLS2, SLC7A14,
RBP4, SELENOM, KLHDC3, CCKBR, HMGCS2, ARPC1A, FOXQ1, COLEC10, FSTL5, SLIT3, TBC1D12, CHD8, OR4D10, AGAP2, TSHB, RLBP1, RESP18, TICAM1, CDC37L1, FBXO45, NCKAP1, RIOK3, SCGN, MAP6, WDR33,
PDE1A, ANGPTL3, HDC, FCHO1, MTNR1A, NDUFB3, ORC5, SEZ6L2, SNCG, LDLRAD2, TESC, LOC101928761, MTMR14, SLK, CHD5, CREB3, FOS, CGA, CMTM7, ESR1, PDE6C, CYP27A1, ASIC1, TUBA1A, TATDN1,
FCMR, TRHR, LIF, KCNA10, GARS1, PRL, MRPL36, ZFHX4, CHAT, CD47, TGFBI, GNG3, MTUS1, NCK1, PCSK1N, BARX2, POU5F1, CPLX1, KLK3, LYPLA1, NOXO1, JADE2, NR6A1, GABRG2, STMN3,
IFT122, RASGEF1C, ZW10, TSPAN17

Gene set: INSM1_KO_GDS5066_472_mouse_pituitary gland
Study: GDS5066
Link: http://www.ncbi.nlm.nih.gov/geo/query/acc.cgi?acc=GDS5066
